CRCGN015_MCF10A_48H:F22
Homo sapiens, Harmonizome dataset Carcinogenome Chemical Perturbation Carcinogenicity Signatures

1h-1,2,3-benzotriazole 100.82 um perturbation at 48 h in MCF10A (Carcinogenome)

Set type: small molecule perturbation
Association: gene-small molecule perturbation associations by differential expression of gene following small molecule perturbation
Measurement: gene expression by L1000 assay

Increased expression (14):
CIAO3, DNMT3A, GMPS, ANTKMT, ZW10, AGL, CCDC85B, WIF1, NT5DC2, CEMIP, VIL1, PDCD10, IRF6, DEF8

Decreased expression (17):
- CNDP2 (carnosine dipeptidase 2)
- TM9SF3 (transmembrane 9 superfamily member 3)
- DNAJA3 (DnaJ heat shock protein family (Hsp40) member A3)
- ANKRD10 (ankyrin repeat domain 10)
- KIF14 (kinesin family member 14)
- MTERF3 (mitochondrial transcription termination factor 3)
- PSMD10 (proteasome 26S subunit, non-ATPase 10)
- MSMO1 (methylsterol monooxygenase 1)
- PLK2 (polo like kinase 2)
- EDEM3 (ER degradation enhancing alpha-mannosidase like protein 3)
- RBM12B (RNA binding motif protein 12B)
- ATP6V0B (ATPase H+ transporting V0 subunit b)
- ANXA3 (annexin A3)
- YTHDC1 (YTH N6-methyladenosine RNA binding protein C1)
- PER3 (period circadian regulator 3)
- NIBAN1 (niban apoptosis regulator 1)
- NBPF3 (NBPF member 3)
